# MET KNOCKOUT MOUSE GSE4451 SAMPLE 2002

Organism: Mus musculus
Source: KEA3, kinase perturbations GEO library
Content: genes that change after a single kinase is perturbed (GEO study)

Genes (306):
1600017P15Rik 1700001G01Rik 1700003F12Rik 1700010L13Rik H2al1m 1700015P03Rik 1700016K05Rik 1700021A07Rik 1700041G16Rik 1700057D03Rik Nudt16l2 1700099I09Rik 1700100I10Rik 1700108I11Rik Tcim Snord13 2010008C14Rik 2310003N18Rik 2310043L19Rik 2700001H16Rik 2810032G03Rik Khdc4 3300005D01Rik 4921518B13Rik 4930412E21Rik
4930432F03Rik 4930455M05Rik 4930500A05Rik 4930511A08Rik 4930528J18Rik 4930551I23Rik 4932434E15Rik Duxf3 4933409F18Rik 4933409L14Rik Slc68a2 4933432I09Rik Stpg3 4933436F18Rik Elapor1 5330423I11Rik 5730409K12Rik 9130230N09Rik Abcg8 Acvr1 Adgrl1 Aig1 Airn Ak8 Alg14
Apbb2 Apoa1 Aqp1 Arl4a Arpc1b Asb12 Ascl2 Atf6b Avp Azi2 B230206L02Rik B230207M22Rik Bcl11a Bmp8b Btc Btg1 C030006N10Rik C030037F17Rik Calr Camk2g Capn2 Cck Ccl28 Ccng2 Ccr1
Cd14 Cd63 Cdca4 Cdh1 Cdyl2 Chic2 Ciao2b Cish Clcnka Cldn6 Clec4g Clic1 Coq10b Csnk2a1 Ctbp2 Cttnbp2nl Cul3 Gm16867 Ferry3 Ddx39b Defa29 Defb29 Dennd1c Denr Desi2
Dnajc3 Dnase1l3 Dock5 Dusp1 Dynll1 Dyrk3 Eaf1 Eea1 Egr1 Ehd4 Eid3 Eif4a1 Ell2 Enpp3 Epg5 Epha2 Ero1b Etfdh Ets1 Etv6 Exosc10 Fabp5 Fhl1 Fhl2 Fkbp11
Fmnl2 Foxq1 G0s2 Galnt7 Gatm Gcsh Ggct Gins2 Gjc2 Gldc Gm11149 Gm3336 Gm6034 Gng10 Gnl2 Gpalpp1 Gstm4 Guca2b Gys1 Herc4 Hgsnat Hip1 Hmga1 Hnrnpu Hsd17b6
Hsp90b1 Hspa4 Hspa5 Ier2 Ifit2 Igdcc4 Igkv3-9 Immp2l Inpp5k Ints13 Itga3 Itgav Kdm5b Kera Kin Klf9 Klra10 Kmt5b Krt12 Ksr1 Las1l Lce1h Ldlr Leprotl1 Lfng
Lix1 Lmbr1 Lrp10 Lrp5 Lrrc4 Luc7l Lxn Magohb Map4k5 Mapk3 Mapre1 Mboat2 Med29 Med6 Mfn1 Mia3 Mir17hg Mrap Mrgpre Mrps12 Mrto4 Msmo1 Mtx1 Mul1 Myo1b
Myt1l N4bp1 Naif1 Nck2 Nedd9 Nfatc3 Nipal1 Nrp2 Nup107 Nxt1 Odc1 Ogfod3 Or10p22 Panx3 Pde1a Pdia4 Pdia6 Pdlim7 Pex5 Phlda1 Pkmyt1 Plaur Plet1 Pmepa1 Pold1
Ppp1r15a Preb Prkar1a Prr27 Ptger1 Ptges2 Ptprn2 Pyy Rab12 Rab19 Rabif Rad54l2 Rdh10 Rnf11 Rnf19b Rnf215 Snord3a Rpl13a Rtn4 S100a16 Saa3 Samsn1 Scn1b Sdk2 Sdr39u1
Sec24b Serpina3i Sertad2 Sfr1 Sgms2 Siglec1 Ska1 Slc1a5 Slc25a37 Slc25a46 Slc35b1 Slc8b1 Sltm Smad4 Smim14 Smtnl1 Smurf2 Snora74a Snord88c Soat1 Socs3 Spp1 Stat4 Stra6 Sult1e1
Syne2 Tas2r103 Tbc1d1 Tex101 Tex30 Tgfbr2 Tgif1 Timmdc1 Tiparp Tmem41b Tnfrsf12a Tnk2 Tpbpb Tpd52 Tpi1 Ttc5 Tubb3 Tubb6 Ube2j1 Ube2v2 Ubr4 Usp46os2 Vill Vwa1 Wdr31
Wnt9b Wsb1 Xirp2 Zc3h12a Zdhhc2 Zmynd8
